# KCTD17

Organism: Homo sapiens
Source: CM4AI KOLF21J CRISPRi Gene Perturbation Atlas, Harmonizome

Up-regulated genes (214):
A3GALT2, ACER1, ACOT7, ADAM2, ADAMTS5, ADORA3, ADRB3, AGT, AKAP13, ANKRD2, ANKRD30A, ANKRD33, ANKRD52, ANXA10, ARMCX5-GPRASP2, ASB17, ASB9, B3GALT2, BAZ1B, BHLHA9, BOLA2, BRDT, BSX, C22orf31, C22orf42,
C2orf80, C5orf52, C7orf33, CABCOCO1, CAPN8, CCDC166, CCDC175, CCDC83, CCN6, CCR7, CD1C, CD22, CD244, CD47, CD80, CDPF1, CDSN, CELA2A, CFB, CFHR5, CHMP2B, CHRNA10, CHRNA9, CHST5, CIDEA,
CLDN6, CLEC18A, CLEC7A, COMTD1, COPZ2, CPHXL, CPLX4, CTAGE15, CTSZ, CTXND2, DMRTC1, DSC1, EQTN, ERICH3, FAM131C, FANCI, FBXL8, FCGR3A, FEM1B, FGB, FGD2, FMOD, FOXQ1, FSCN2, FUT7,
GALNT5, GBP3, GBP6, GGT5, GH2, GIMAP4, GJC2, GP5, GPR35, H2BC3, HIPK2, HPR, HSPA1A, HUS1B, IGFL3, IGSF5, IHH, IL36R, IL37, ITGAX, KANSL1L, KCNS2, KCNU1, KRTAP7-1, LILRB5,
LRCOL1, LRRC31, LRRC63, LRRD1, MAGEB17, MIOX, MLC1, MMP13, MPIG6B, MRC1, MRPL35, MSANTD3, MYADML2, MYEOV, MYOM3, NACC1, NANOGNB, NCF1, NDST4, NEUROD2, NKX2-4, NOTCH2NLB, NPBWR1, NSUN3, OIT3,
OLR1, OR51B2, OR51M1, OR6B1, OTUD6A, P2RY13, PAGE2B, PAX8, PDILT, PDLIM7, PEAR1, PF4, PITX1, PLCZ1, PNOC, POTEC, POU5F1, PPIAL4G, PPP4C, PRL, PRND, PRR22, PRSS33, PTPN20, PTPRU,
RAB3C, RCOR3, REELD1, RGL1, RGS21, RHOJ, RPL21, S100A5, SCGB1A1, SEC14L3, SECTM1, SERPINB3, SERTM2, SHISAL2A, SIGLEC11, SINHCAF, SLC10A5, SLC22A16, SLC30A4, SLC39A12, SLCO1C1, SLFN12, SNRPF, SPATA46, SPINK14,
SPINK6, SPMIP1, STAP1, STAP2, TAS2R1, TEX13B, TEX264, TFEC, TLE7, TLR6, TM4SF20, TMEM184A, TMEM260, TMPRSS5, TRAF7, TRIM29, TRIML1, TSPAN8, TUBAL3, TUBB6, UNC13C, VN1R2, WASF3, WDR4, WFDC1,
WNT16, WNT7A, XPNPEP2, XRCC5, YRDC, ZACN, ZFP69, ZG16, ZNF132, ZNF257, ZNF280A, ZNF594, ZNF766, ZXDC
